EGLN1
Homo sapiens, CM4AI KOLF21J CRISPRi Gene Perturbation Atlas, Harmonizome

Up-regulated genes (247):
ASB6, CD19, TENT5C, FAM167A, ELOVL7, GRK7, TPRN, APOBR, CASP4, BTBD19, SCN1B, ITGB3, LY6G6C, MEIKIN, RNASE11, ALK, EDAR, SYTL4, COXFA4L2, CDC42EP5, SERPINE1, IL21R, ADH6, ETV6, BORCS7,
MEIS1, RIN1, PARP2, SPDYA, ALX4, VTCN1, SNAP25, IL2RB, UBAP2, KLK3, POU3F2, GPR37L1, LY96, ARL13A, SLC6A3, CD34, UPK3BL2, SLITRK1, ADAM7, CHST5, WDR87, FBXO47, CHRM1, SERF1A, C8G,
SMIM22, CTNND1, FAM228A, CPZ, NAA11, RASA4B, HES3, C8orf90, CFAP70, ATP4A, MUC17, GALR2, TBX1, WDR64, RASSF9, AQP7, SLC7A9, OR10AG1, LEF1, ECEL1, SHBG, LYVE1, CRLF2, POM121L2, CSNK2A2,
CHGB, PADI4, UNC5B, SPARC, GOLGA8H, EVPL, P2RY8, CRB1, INSM1, ZNF135, KASH5, CLCF1, IRF5, OLFML1, ORM2, MYBPC1, GLUD2, USP28, PAK5, GNG8, NANOS2, KIF19, LTB, PDLIM2, CFAP65,
PACSIN2, THAP3, PLVAP, TEKT3, ASB12, HLF, HTR3E, RASL10A, GSTA1, CLEC4D, RNF113B, UPK1B, ZNF843, F2, NKX3-1, OXER1, C1QL3, STING1, RPA4, ALAS2, ALDH3A1, NOS2, B3GAT3, TMEM45B, SHOX,
VSIG10L2, PHF13, CHMP1A, PPP1R3G, SERPINB5, SFXN3, CHTF8, NR1H4, GATA3, LHX6, CBLN3, BEAN1, LMNB1, CFAP44, DDN, EDC3, MSC, FABP12, PTGS1, PDGFB, SPMIP11, ROM1, SCN2B, UCP3, FIMP1,
BRF2, CYP26B1, KCNAB3, TPTE, C1orf105, CYP2E1, DUSP29, PTX3, TMEM151A, SLC37A2, FAM43A, MS4A12, CXCR6, GCKR, ITIH2, SLX4IP, TACR2, DNAJC5B, PADI6, COX11, GDA, HCRTR1, ELFN2, LIX1, CLCNKA,
INPP1, CLEC3A, TMEM86B, QRFPR, SLC23A1, BCL3, EEF1AKMT4, PCDHGA5, GARIN2, TAS2R19, CHCT1, SCN3B, CYP20A1, ASB17, PRR19, PLGLB1, CPHXL2, CD177, PSG9, TSPAN8, IDO2, NANOGNB, ICAM5, DPH5, PABPC1L2B,
VSIG10L, TMEM132D, MMP20, SLC7A4, MXRA5, KIF5C, SPINK4, NT5C1B, COL8A1, MCCD1, C10orf90, NCKAP1L, LRRN4, OR6B1, TGM1, OR14A16, HS3ST1, TNFRSF11B, MUC16, PLXDC2, VNN2, FAM209B, RIIAD1, SPRR2F, NPRL3,
PON1, CMTM5, OR2A25, CLEC20A, EMCN, ADGRE3, EXOC3L4, CELA2A, MOBP, ARL5C, RIBC1, MEIG1, FAM167B, ANGPTL5, EXD1, ZNF470, RTN4RL1, UAP1L1, KRT7, IFT22, C10orf67, PDE1B
